Organism: Homo sapiens
Source: Enrichr library HDSigDB Human 2021
Set type: gene signatures collected for Huntington's disease research
Resource: https://www.hdinhd.org/

Genes (303):
ABCA1, ABLIM3, ACACA, ACSL3, ADAM17, ADAMTS1, ADAMTS20, ADAMTS9, ADCY2, ADCYAP1R1, ADD3, ADGRG1, ADI1, ADRA1A, AK4, AK4P3, ALPK1, ALS2CL, AQP4, ARHGEF19, ARSG, ASAP2, ASPRV1, ATM, ATP13A4,
ATP1B2, ATP2B4, BAIAP3, BBOX1, BCAN, BEND3, BMPR1B, BRINP3, CABYR, CADM1, CALCR, CAT, CAV2, CAVIN3, CBLN1, CBS, CC2D2A, CCDC190, CCL21, CCN1, CCR5, CD109, CD38, CD63, CDC42EP4,
CDCA7L, CDH2, CECR2, CENPW, CEP85L, CFAP91, CGRRF1, CHRM3, CKAP4, CNOT12, COL11A1, COL11A2, CPNE4, CPT1A, CROT, CSF1, CSGALNACT1, CSRP1, CYB5D2, CYP2J2, CYP4F11, CYP4F12, CYP4F2, CYP4F3, CYP4V2,
DAAM1, DACT1, DAPP1, DDHD1, DHCR24, DHCR7, DHTKD1, DIPK2A, DKK3, DLEC1, DNAH5, DNER, DOK7, DRC2, DSC3, DZIP1, EFEMP1, EMX2OS, EOGT, EPB41L4B, ERLIN2, EZR, F3, FAH, FAM181B,
FAM20A, FAT1, FEZF2, FGFR1, FGFR3, FOXRED2, FRMPD1, FXYD3, FZD2, GABRA5, GABRG1, GABRQ, GALC, GALM, GALNT16, GAREM2, GFPT2, GFRA1, GHR, GJA1, GJB2, GJB6, GLB1L, GLDC, GLI2,
GLIS3, GLRA3, GLUL, GPAM, GPC6, GPR37L1, GRAMD2B, GRAMD4, GSAP, GSTM1, GSTM2, GSTM5, HAPLN1, HEPACAM, HEYL, HOPX, HS3ST2, HSD17B7, HSPA2, HTRA1, ID2, ID3, IER3, ILDR2, INSIG1,
INTS13, KCNMB2, KCNT2, KIZ, KLHDC7A, LAD1, LAMA2, LCAT, LDLR, LFNG, LGALS4, LGR4, LHX2, LRFN2, LRP8, LSAMP, LSS, LUZP2, LXN, MAOB, MAS1, MDGA1, METAP1D, MFGE8, MIR100HG,
MKLN1, MMP14, MOB3B, MSI1, MSI2, MSMO1, MYO10, MYO1E, MYORG, NAAA, NEMP2, NFATC2IP, NFIB, NHSL3, NOTCH1, NOTCH2, NPAS3, NPC1, NPR3, NR2E1, NRXN1, NUP54, OMA1, OTX2, PARL,
PAX6, PBXIP1, PCDH8, PDK4, PDLIM4, PDZPH1P, PEG10, PFKFB4, PHKA1, PHKG1, PHLDA3, PIK3IP1, PLA2G7, PLBD2, PLCH1, PLPP3, POLD3, POU2F1, PPARA, PRDM16, PRDM16-DT, PRELP, PRR36, PRRX1, PRUNE2,
PTN, PTPRT, PTPRZ1, PUS7, PYGB, QSOX1, RAPGEF3, RASA2, RFTN2, RFX4, RGMA, RGS12, RMND1, RRP15, S1PR1, SASH1, SCARA3, SCN5A, SCN7A, SCUBE2, SEMA6A, SEMA6D, SEPTIN9, SERPINH1, SGMS1-AS1,
SHISA6, SIX4, SLC13A1, SLC1A3, SLC1A4, SLC27A1, SLC38A3, SLC38A9, SLC39A12, SLC7A11, SLC7A2, SLIT1, SNX33, SORBS3, SOX13, SOX2, SOX9, SPATA6, SQLE, SREBF1, TCF4, TEAD1, TEX52, THRSP, TIMP3,
TLR3, TMEM132C, TMEM245, TMEM255A, TNFAIP2, TOX, TP53INP1, TRIL, TSPAN6, TST, TTC34, TULP3, UAP1L1, UTP14A, UTP14C, VEGFA, VPS8, VWA3A, WLS, WNT7B, ZBTB7C, ZCCHC2, ZFP36L2, ZIC1, ZIC5,
ZNF184, ZNF423, ZNF768

Gene set: Mouse Astrocyte Markers PMID30811995
Study: PMID:30811995
